GSE186810,GSE186813 7 V 5 FURIN MOUSE
Mus musculus, Enrichr library RummaGEO DrugPerturbations 2025

Study: GSE186810, GSE186813
Set type: genes differentially expressed after treatment with a drug or compound
Resource: https://rummageo.com/

Up-regulated or higher (1103):
Hnrnpdl, Skic8, Trim71, Tra2a, E2f5, Mtfr1, Ndufaf4, Mrpl15, Pwp1, Nadk, Plek, Aldh18a1, Hdgf, Cep76, Ahctf1, Hic1, Nol9, Reep1, Fhl2, Arhgef7, Hsph1, Ppp5c, Hars1, Metap2, Rsl1d1,
Sh2d5, Tgds, Coq5, Prdx5, Elovl6, Bbs12, Bloc1s4, Dhcr24, Pigm, Abhd17c, Dnah11, Ptcd2, Selenoi, Slc25a40, Agpat5, Knop1, Ppp2cb, Farsb, Txnrd3, Tcerg1, Atg2b, Ttc27, Rbm34, Ubqln1, Trnt1,
Mtf1, Fbxo33, Rras2, Mafg, POM121C, Ric3, Ccn6, Efl1, Il2, Rrp15, Uqcc6, Mettl16, Flvcr1, Slamf1, Utp6, Eif5, Cpsf2, Gps1, Pcyt2, Uchl5, Dhh, Nop58, Ivns1abp, Eif3b, Ppfia1,
Ccdc50, Spp1, Eml2, Tbrg4, Tmem109, Egr2, Ttc7b, Ccnd2, Mfhas1, Pfdn4, Denr, Pfas, Ldaf1, Sec31a, Cdv3, Lsm2, Tmem70, Auh, Dock9, Themis, Prep, Gspt1, Hk2, Sod2, Ccdc86,
Samd3, Hnrnpab, Zfp365, Picalm, Wdr77, Thop1, Nbl1, Gtf2f2, Klf7, Utp15, Ddx21, Elac2, Hopx, Ss18l2, Pals2, Ddx27, Zfp608, Sde2, Ift57, Ube2i, Ankrd34b, Prelid2, Mgat2, Tsr2, Dlg1,
Kbtbd8, Pelp1, Aldh7a1, Serpine1, Abcd3, Slc19a1, Prokr1, Canx, Birc2, Dld, Tnfrsf4, Btaf1, Map3k8, Ywhae, Vegfa, Tlr5, Tsnax, Vdac2, Tacstd2, Xpo5, Gfm1, Exph5, Slamf7, Kars1, Pgs1,
Nup37, Dnajc21, Usp16, Gtf2e1, Ubac2, Tnf, Tnfsf10, Rrn3, Lnpk, Iqsec1, Rybp, Heatr3, Ifrd1, Arf6, Dph5, Ankrd27, Atp2c1, Il2ra, Nup42, Zfp598, Taf5l, Hip1, Arhgap29, Pfkp, Chordc1,
Dido1, Ampd2, Itgb1, Btla, Septin11, Plk2, Qtrt1, Mrto4, Mettl13, Prkx, Akt1, Gnpnat1, Shmt2, Hsp90b1, Adam11, Rab5if, Slc2a1, Slc19a2, Pbdc1, Pdp2, Nup98, Pno1, Inka1, Acly, Slc7a5,
Hdac3, Idh3a, Sox5, Fabp3, Btg3, Nmt2, Ruvbl1, Galr3, Gpr174, Nt5dc2, Fosl2, Isca1, Tex30, Ppp1r14b, Bccip, Exoc5, Ccdc43, Zbtb21, Nsun2, Ddx3x, Eif2s1, Rrp1b, Riok2, Frmd6, Pacc1,
Tprkb, Surf6, Utp18, Polr1a, Zscan12, Trmt10c, Ddx31, Ube2n, Sipa1l1, Slc18a1, Hsf2, Pla2g12a, Mybbp1a, Coro1c, Sdad1, Tma16, Prorp, Zcchc10, Krr1, Slc4a7, Hectd2, Atp11a, Pgrmc1, Pcbp1, Sec23ip,
Spire1, Prps1, Tmem37, Pprc1, Ak2, Trip13, Spats2, Tent4b, Ints14, Nol10, Cdr2, Zc3h7b, Senp3, Dtd1, Tnfrsf9, Diablo, Pwp2, Hdac2, Acsl4, Garin3, Fbxo17, Eaf1, Ftsj3, Dock5, Hspd1,
Coro6, Sacs, Slc16a1, Tmem39a, Gnaq, Golt1b, Zfp90, Srek1, Nudt19, Gpt2, Pop1, Ttll4, Prmt7, Psme3, Usp36, Gars1, Nmd3, Rcl1, Skic3, Slc2a3, Strn3, Ncoa1, Klf6, Naf1, Klrg1,
Eprs1, Dlk2, Dcun1d5, L2hgdh, Cd82, Tmem41b, Tes, Vgf, Tbx21, Sptlc1, Hbegf, Mccc1, Entr1, Nploc4, Elavl1, Srsf2, Kcnq5, Osr2, Tomm70a, Timcc, Rgs8, C1qbp, Mief1, Slc16a6, Ythdf1,
Ptger4, Timm8a1, Trappc4, Cebpb, Ggta1, Hmgcs1, Mdn1, Dkc1, Polr3g, Lman1, Fam133b, Klf16, Usp46, Myc, Gm21992, Clcn5, Nup54, Rdh11, Syde1, Nop16, Pik3ap1, Osm, Lrp8, Il1rl2, Insig1,
Mapkapk2, Kics2, Snu13, Prf1, Mtx2, Dmwd, Cinp, Nras, Slc5a6, Rer1, Otud6b, Il18rap, Srp19, Dpp9, Myef2, St13, Yrdc, Plagl2, Tasl, Eif4g1, Hsd17b7, Hsp90aa1, Dusp7, Pi4ka, Psmd7,
Tmem126a, Edn1, Ppp2r1b, Senp2, Mcu, Slc12a2, Ppp1r15b, Gpn1, Zmat3, Umps, Ube2o, Bag2, Rab39b, Mars2, Vmp1, Slc17a6, Plxnb2, Nup93, Gtpbp4, Ankrd45, Trim46, Fev, Pde4a, Nfxl1, Ppat,
Cops7a, Timm10, Utp23, Dlst, Eloa, Cdk7, Dusp19, Ksr1, Abce1, Sf3b4, Hacd2, Hps4, Pin1, Tmem120b, Ptges3, Minpp1, Atp10a, Chlsn, Slc12a4, Csnk1g3, Cul5, Homer3, Zdhhc13, Epb41, Psmd1,
Acaca, Nudcd1, Dus2, Ciart, Tnfsf8, Dgke, Rpf2, Vps50, Zfp507, Gatm, Sack1g, Lyn, Eomes, Npm3, Tmem248, Ibtk, Nol6, Fbxo31, Nkpd1, Cops8, Cap2, Tpm1, Arhgdig, Lratd2, Srsf7,
Pkhd1l1, Sms, Rwdd4a, Nup188, Rars2, Slc3a2, Cars1, Hacd1, Slc25a13, Dok2, Psmd3, Trmt5, Ccnyl1, Odaph, Ipo13, Adsl, Strap, Mdfic, Kansl2, Lrp11, Nckap1, Rbmx2, Zmynd19, Ercc8, Ints13,
Spsb4, Sele, Errfi1, Rnf4, Zbtb32, Ybx3, Wdr4, Camsap2, Lpp, Bop1, Gorasp2, Ssbp4, Psmd11, Rcc1, Cdc73, Gpr151, Urb1, Bspry, Dbr1, E2f3, Mdm2, Tasp1, Dennd2d, Cnbp, Larp1b,
Fkbp1a, Ddx10, Cdc25a, Wdr5, Gzmb, Pcgf3, Prag1, Srm, Mrpl50, Ca12, Tspan3, Jaml, Galk1, Zswim7, Rnf24, Ythdf2, Pus7, Tex15, Eif3j1, Rpp14, Pisd, Rsl24d1, Clns1a, Trim16, Pus7l,
Med27, Ubiad1, Csrnp1, Serbp1, Itk, Ube2k, Gfm2, Zzz3, Nsf, Prkar2a, Epop, Sqle, Aste1, Grwd1, Rwdd1, Lif, Bms1, Inppl1, Slc7a11, Wdr3, Mrps5, Kti12, Pigf, Tgs1, Ywhag,
Mios, Pdxk, Sigmar1, Cfap54, Nt5dc3, Eif4enif1, Tulp3, Cers2, Mcrip2, Lonp1, Sec24d, Shfl, Dis3, Uck2, Akt2, Elovl2, Hmx3, Brix1, Magohb, Plac8, Imp4, Camkk2, Pycr2, Cstf2, Spta1,
Lbhd1, Gck, Yars2, Chchd1, Noa1, Rgs1, Ncbp2, Abi2, Ruvbl2, Cyb5b, Tfrc, Bltp3b, Rpia, Prmt3, Eif4ebp1, Srebf2, Fam185a, Dnaja3, Tubb6, Foxj1, Mafk, Abl2, Icos, Aen, Pik3c2b,
Pphln1, Tarbp1, Cct6a, Dnaja2, Tmbim1, Nolc1, Gpd2, Ache, Set, Cdc34, Slc39a14, Exosc1, Ldlr, Ccdc187, Trmt6, Huwe1, Etv6, Iars1, Cth, Abcc1, Polr3h, Ydjc, Hbs1l, Syde2, Cad,
Siah2, Dact3, Shld3, Enoph1, Lsg1, Kank3, Otud4, Rpusd2, Marchf5, Cmtr2, Prdm1, Larp4, Alcam, Mthfd1, Slc30a3, Chsy1, Nudt5, Ggt7, Sytl3, Slc25a33, Chrnb3, Alg9, Pard6b, Ntmt1, Wnt10b,
Tgm1, Lcp1, Paox, Fastkd2, Tsc22d2, St6galnac4, Noc3l, Timmdc1, Yipf6, Plekhh1, Lrrc59, Ergic2, Casp3, Spata31g1, Prdm4, Mrps24, Cdk8, Spint1, Ahi1, Hook1, Tomm5, Clec16a, B3galt6, Cdk6, Pmpca,
Sbno1, Tnfaip8, Fkbp4, Gucy1a1, Gfpt1, Jag1, Nr4a2, Kpna3, Etf1, Atpaf2, Degs1, Prdx3, Ptprs, Eftud2, Utp4, Eif5a, Noc4l, Lpcat4, Slc35a4, Ccny, Lonrf1, Parl, Ankrd28, Ppa1, Xpo4,
Dennd11, Vash2, P2ry12, Spryd7, Gzmk, Dcun1d3, Rrs1, Eif2s2, Rbsn, Exosc3, Gtpbp10, Got1, Ahcyl1, Dtwd2, Enpp4, Dennd3, Il4ra, Nup214, Heatr1, Ncdn, Ears2, Mphosph10, Trmt11, Morf4l2, Nol8,
Ppil3, Rab20, Riok1, Ebna1bp2, Sema7a, Ube2v2, Usp10, Abcf2, Abcb6, Stk39, Lig3, Simc1, Trmo, Ints2, Ltv1, Tafa3, Tbc1d13, Styk1, Rps27l, Slc20a1, Pdgfa, Utp20, Crtam, Celf1, Alad,
Setbp1, Afg3l2, Cldn12, Tmem131, Rrp12, Gfi1, Chst11, Cdh15, Blzf1, Mrpl20, Gar1, Atf3, Themis2, Ankrd13b, Ankrd13c, Xpo7, Hspa9, Mat2a, Thumpd1, Dnah3, Cul1, Il1rl1, Ero1a, Calcrl, Mid1ip1,
Peak1, Tfdp1, Bri3bp, Lipg, Smyd2, Tpst1, Pa2g4, Gart, Mex3d, Polr3d, Gatad1, Nars1, Dhx37, Slc30a6, Jade3, Lpcat3, Gmnn, Abhd14a, Rps6kc1, Sephs2, Cd200, Herpud1, Clcn6, Tomm40, Crls1,
Swt1, Pip4k2b, Syncrip, Pdss1, Larp1, Exosc7, Ube2g2, Timm17a, Ube3c, Phb1, Enho, Ubfd1, Ubxn2a, Klhdc2, Lrit2, METTL2A, Ube2q2, Nus1, Dock10, Ca1, Naa16, Cox11, Ipo11, Baz1a, Med12l,
Naa25, Slc35a1, Eif4a1, Otud7b, Xpot, Dcaf1, Ecd, Fam20a, Gcsh, Psmd2, Mthfd2l, Ipo4, Rrp9, Nop9, Bend3, Urb2, Ppm1f, Mpzl3, Fpgs, Inafm1, Itpripl2, Slc39a6, Tnpo3, Nabp1, Bcap29,
Nop2, Slc25a37, Tefm, Rbm19, Chrm4, Trib2, Msmo1, Eif4e, Rpn1, Gnl3l, Itprid2, Cluh, Elp2, Gad2, Chl1, Rrp8, Kcnk5, Slc68a1, Zfp239, Isg20l2, Ascc2, Shmt1, Elovl1, Sec14l5, Mtap,
Mthfd2, Qtman, Rab33a, Drosha, Polk, Ddx18, Smg7, Zpr1, Gpat4, EIF2S3, Tada2a, Qsox2, Slc35d3, Slc5a3, Rbbp7, Fubp3, Agpat4, Slc39a10, Dpy30, Nifk, Impdh1, Prr3, Hgh1, Slc7a3, Slc7a1, Tm9sf4,
Fxr2, Pde7a, Phospho1, Foxk2, Cysrt1, Kmt5a, Cst7, Hspa4, Bzw2, Fnip2, Cdyl, Ifrd2, Eif2b3, Aars1, Dimt1, Eif1ad, Elmo1, Rcc1l, Esm1, Wdr36, Cmas, Ifng, Bid, Cebpz, Usp39,
Rnmt, Dpp3, Rbm15b, Afg2b, Il10, Tcp1, Tomm20, Dlat, Zswim6, Yars1, Tut1, Septin2, Tmem161b, Zdhhc5, Mrps18b, Dhx33, Hsd17b12, Naa15, Pus1, Bcat1, Slc26a2, Ogg1, Prelid3a, Pnpt1, Idi1,
Snx12, Adra1d, Ptcd3, Tex10, Lctl, Akap11, Txnrd1, Cry2, Fitm2, Kpnb1, Gnl3, Nf2, Ano4, Ak4, Bzw1, Plk3, Polr3b, Snx8, Hpdl, Eef1e1, Far1, Nudcd2, Lats1, Mfsd2a, Inpp5b,
Psat1, Mapk6, Ckap4, Wdr43, Slc20a2, Ppip5k2, Abcb1b, Eif4g2, Slc35f2, Ncs1, Cacybp, Nkg7, Pole4, Orc2, Rars1, Pitpnb, Traf4, Kctd13, Gtf2h1, St3gal6, Chchd4, Tsr1, Sinhcaf, St3gal4, Slc30a5,
Slc9a8, Hmgcr, Desi2, Malt1, Fasn, Pdcd11, Tmem158, Imp3, Mrpl16, Pim3, Rnf126, Ckm, Tspan4, Wdr75, Atic, Fosb, Abtb2, Uba2, Dnajc11, Aebp2, Ctps1, Dph3, Gtf2e2, Dctd, Ppif,
Raph1, Gsr, G3bp1, Slc1a4, Mtg1, Alas1, Prdm16, Agpat3, Tmem11, Tmem68, Sfxn1, Pak6, Drg1, Tars1, Xkr6, Fbxw8, Aig1, Rlig1, Nip7, Ing5, Lyset, Odc1, Entpd6, Pus10, Xpnpep1,
Hmox1, Ppm1e, Slc1a5, Tardbp, Rnf7, Atf4, Pim1, Dagla, Irf4, Erg28, Obscn, Emc6, Slc7a6, Uso1, Patl1, Noc2l, Bcl2l1, Prelid3b, Cycs, Cyb5r1, Thoc3, Stx3, Gemin5, Klrk1, Ranbp1,
Mab21l2, Sh3rf1, Mapk1ip1l, Slc45a1, Lyrm1, Mindy3, Tdg, Atp2a2, Prmt5, Psph, Smyd5, Galnt3, Aimp2, Ccdc47, Lsm1, Cflar, Srsf6, Atf2, Trappc13, Mtrr, Tmem97, Lta, Wwp1, Fastkd3, Rbpj,
Polr1b, Taf4b

Down-regulated or lower (924):
Abca7, Abcd1, Abcd2, Abhd12, Abhd16a, Abhd17a, Abi3, Abl1, Ablim1, Abr, Abtb1, Acad11, Acap1, Accs, Acot11, Acp3, Acss1, Actn1, Adam19, Adar, Add3, Adgre5, Aftph, Akap8l, Akna,
Ammecr1l, Amz2, Anapc2, Ank, Ankrd12, Ankrd50, Ano10, Anp32a, Anxa11, Ap4m1, Ap5s1, Apip, Aplp2, APOBEC3H, Apool, Aqp3, Arfgap3, Arhgap24, Arhgap27, Arhgap30, Arhgap31, Arhgap45, Arhgap9, Arhgef11, Arhgef18,
Arid4b, Arl2bp, Arl5c, Arl6ip5, Armc3, Arrb1, Arrdc1, Art4, Ascc1, Aspscr1, Atf7ip, Atg16l2, Atosa, Atosb, Atp5pd, Atp6v1d, Atraid, Axin2, B2m, B4galt1, B4galt7, Bad, Bahd1, Bckdha, Bcl11b,
Bcl9l, Bend5, Bex3, Bfar, Bloc1s1, Bmal1, Bmf, Brca1, Brdt, Btbd2, Btd, Btg1, Btg2, C1qtnf6, C8g, Cacfd1, Calcoco1, Calhm6, Camkk1, Capg, Capn1, Capn3, Capns1, Card11, Card19,
Card6, Carf, Cast, Cbx8, Ccdc138, Ccdc32, Ccdc34, Ccdc69, Cchcr1, Ccnb2, Ccnf, Ccng2, Ccni, Ccno, Ccpg1, Ccr6, Ccr7, Ccr8, Ccsap, Cd101, Cd247, Cd27, Cd2bp2, Cd37, Cd3g,
Cd55, Cd72, Cd74, Cd79b, Cd8a, Cd8b1, Cd96, Cd99l2, Cdan1, Cdc42bpb, Cdca2, Cdca3, Cdkn1b, Cebpzos, Cenpa, Cep120, Cep152, Cep164, Cep19, Cep72, Cerk, Cfap57, Cfap77, Cgrrf1, Chd3,
Chmp2a, Chrnb1, Chst12, Chtf18, Cirbp, Cirsr, Ciz1, Ckap2, Ckap2l, Clcn4, Clcn7, Clic1, Clspn, Cmpk2, Cmtm7, Cnppd1, Cog4, Cog8, Commd4, Coro1b, Cox4i1, Cox5b, Cox7a2l, Cpne3, Cpt1a,
Crbn, Creb3, Crip1, Crispld2, Crot, Crtc3, Csad, Csrp1, Scp2, Ctdsp2, Ctns, Ctss, Cux1, Cxcr3, Cyb561d1, Cyba, Cyp19a1, Cyp1a1, Cyth4, Dapl1, Dapp1, Dcaf11, Dcaf8, Dcp1b, Ddit4, Ddx50,
Dedd2, Dennd1c, Dennd4b, Dhrs1, Dhx57, Dipk1a, Dis3l, Dlg4, Dlgap5, Dnajc14, Dnajc4, Dnajc7, Dnajc9, Dnm2, Dock8, Dpf2, Dpm3, Dusp28, Dyrk1b, E2f2, Eapp, Eci2, Edc3, Eef1a1, Eef1b2,
Eef2, Egln2, Eif3f, Eif3h, Eif3k, Eipr1, Emilin1, Emp3, Endou, Eno3, Entrep3, Epb41l2, Epc1, Erlec1, Ess2, Etfdh, Eva1b, Evi2a, Evl, Exo5, Exoc3, F2rl1, Fam110a, Fam114a1, Fam117b,
Fam124b, Fam168a, Fam174a, Fam216a, Fam3a, Fam3c, Fam53b, Fam78a, Fanca, Fancc, Fars2, Fau, Fbxl12, Fbxl20, Fbxl8, Fbxo32, Fbxo38, Fbxo4, Fcho1, Fgd3, Fis1, Fkbp2, Fkbpl, Fmnl1, Fmnl3,
Foxk1, Foxm1, Foxn3, Foxp3, Frat1, Frat2, Frmd8, Fuca1, Fundc1, Fyb1, Gabarap, Gabrr2, Gak, Gata3, Gba1, Gcc2, Gen1, Ghrh, Git2, Glcci1, Glce, Glmp, Glp1r, Gltp, Gm2a,
Gnai2, Gnas, Gnb2, Gngt2, Golph3l, Gpbp1l1, Gpr108, Gpr162, Gpr37, Gps2, Gramd2b, Grhl3, Grin3a, Grina, Grn, Gtf2i, Gtpbp2, Gucd1, Gzf1, H13, H2ax, H2az2, Haao, Hacl1, Hacl2,
Hbp1, Hcfc1r1, Hcls1, Hdac1, Hdac6, Hdhd5, Helb, Herc3, Hid1, Hip1r, Hjurp, HLA-DMA, HLA-DOA, Hp1bp3, Hsd17b11, Hsdl1, Hsdl2, Htatip2, Hvcn1, Hyls1, Iffo1, IFI27L2, Ifnar1, Ifnar2, Ifngr2,
Ift140, Ift25, Ift52, Ift80, Igbp1, Igflr1, Igsf9, Ikbke, Ikzf2, Ikzf3, Il15, Il16, Il17a, Il17ra, Il6ra, Incenp, Ing2, Ing4, Inpp5d, Inpp5k, Ip6k1, Iqgap1, Irf1, Irf2, Irf2bpl,
Irf6, Irf7, Irf9, Itgae, Itgb7, Itm2b, Itpkb, Itpr3, Izumo4, Jakmip1, Kansl3, Katna1, Kcnmb4, Kcnn4, Kctd10, Kdelr1, Kdm1a, Kdm4a, Khk, Khnyn, KIAA0040, Kif15, Kif21b, Kif22, Kif23,
Kif2c, Kif3c, KIF4A, Kifbp, Klc4, Klf13, Klf2, Klf3, Klhdc9, Klhl24, Klhl25, Klk8, Kmt2e, Kmt5c, Knl1, Kxd1, L1cam, Lag3, Lamc3, Lancl2, Lca5, Ldlrad4, Ldlrap1, Lemd2, Lgals3bp,
Lgals7, Lin37, Lipa, Lmbrd1, Lonp2, Lpar6, Lrch4, Lrig1, Lrp10, Lrrcc1, Lsp1, Ly6e, Lztfl1, Lzts2, Madd, Maf, Maf1, Maged1, Maged2, Maml1, Man2b1, Man2b2, Map3k12, Map4k4, Mapk3,
Marcks, Mark2, Marveld1, Mast3, Mbtps1, Mdc1, Mepce, Mettl15, Mgst3, Mif4gd, Mmp15, Mob2, Mpc1, Mpst, Mroh1, Mrpl4, Mrpl58, Mrtfa, Mms19, Msl1, Msrb1, Mta3, Mtarc2, Mtch1, Psap, Mtnr1b,
Mturn, Mxd1, Mxd3, Mxd4, Myb, Myl12b, Myl6, Mylip, Myo3b, Myo5c, Myrip, N4bp2l1, Naca, Naga, Narf, Natd1, Naxe, Ncapd2, Ncbp3, Ncf4, Nck1, Ndrg3, Ndufa6, Ndufb9, Ndufs2,
Ndufv3, Neil3, Neurl3, Nfam1, Nfkbil1, Nherf1, Niban2, Nipal2, Nipal3, Nlrx1, Nmb, Nop53, Npc2, Nprl2, Nr1d1, Nrbp1, Nsg2, Nt5c2, Nt5e, Ntan1, Nucb2, Nudt14, Nudt18, Nudt22, Nuf2,
Odad1, Ogfr, Os9, Osgep, Oxld1, Pafah1b3, Paip2, Pakap, Papss1, Paqr4, Paqr7, Parp8, Parp9, Pask, Patz1, Pbx2, Pbxip1, Pde4d, Pde6d, Pdk2, Pdlim2, Pecam1, Pet100, Phc2, Phf21a,
Phf23, Phka2, Phkg2, Phlda1, Phyh, Pi4kb, Pias3, Pigv, Pik3ip1, Pik3r3, Pink1, Pkig, Pla2g4f, Plaat3, Plcg1, Plekha2, Plekhg2, Plgrkt, Plin2, Plod1, Pmepa1, Pnrc1, Pnrc2, Pold4, Polg,
Pou6f1, Ppip5k1, Ppp1r16b, Ppp1r18, Ppp2r5c, Ppp6r2, Prc1, Prickle3, Prkcz, Prkd2, Prr11, Prr12, Prr13, Prr14, Prune1, Psmb1, Psmb10, Psmb9, Psme1, Psme2, Ptgfrn, Ptms, Ptov1, Ptpn18, Ptpra,
Pts, Pxmp2, Pxmp4, Pym1, Qars1, Qsox1, Rab19, Rab3d, Rab3ip, Rab43, Rab5b, Racgap1, Rack1, Rara, Rasa4, Rasgrp3, Rasl11b, Rassf3, Rb1cc1, Rbm42, Rbm43, Rcbtb2, Rdh12, Pan2, Rec8,
Reck, Reep5, Renbp, Rere, Retreg2, Retreg3, Rfx1, Rfx2, Rfx5, Rgmb, Rgs10, Rgs14, Rhog, Rhoh, Rims3, Rin3, RNASET2, Rnf114, Rnf130, Zfp36, Rnf149, Rnf166, Rnf167, Rnf168, Rnf31,
Rorc, Rpl10a, Rpl13, Rpl13a, Rpl17, Rpl18, Rpl18a, Rpl19, Rpl21, Rpl23, Rpl23a, Rpl24, Rpl26, Rpl28, Rpl3, Rpl34, Rpl35a, Rpl36, Rpl36a, Rpl4, Rpl6, Rpl7, Rpl7a, Rpl8, Rps10,
Rps11, Rps14, Rps15, Rps15a, Rps16, Rps17, Rps18, Rps19, Rps20, Rps21, Rps23, Rps24, Rps27a, Rps3, Rps3a1, Rps4x, Rps5, Rps6, Rps7, Rpsa, Rtf2, Rtraf, S100a13, S1pr1, S1pr4,
Sack1d, Sash3, Sass6, Sbk1, Scml4, Scpep1, Sdf2, Sec14l1, Selenoh, Selplg, Sema4b, Senp8, Sertad3, Sesn3, Sfxn3, Sh3bp4, Shc1, Shld1, Siae, Sidt1, Sike1, Sirt7, Sit1, Ska1, Skil,
Slc12a7, Slc25a45, Slc27a1, Slc30a1, Slc43a2, Slc44a1, Slc49a4, Slc66a3, Slu7, Smad7, Smarca2, Smarce1, Smc4, Smim24, Smpd2, Smpdl3a, Snrk, Snx13, Snx14, Snx29, Spata2l, Spata6, Spice1, Spsb3, Sqstm1,
Ssh1, St6gal1, St8sia1, Stat1, Stat3, Stk10, Stk38, Stmn1, Stx2, Stx5a, Stx8, Sugt1, Sun1, Suox, Susd6, Syf2, Synj1, Syt11, Taf1d, Taf8, Taldo1, Tap1, Tap2, Tapbp, Tax1bp3,
Tbc1d10b, Tbc1d10c, Tbc1d14, Tbc1d17, Tbc1d22a, Tbc1d4, Tbcb, Tcaim, Tceal9, Tceanc2, Tcf7, Tcp11l2, Tdrkh, Tecta, Tekt5, Terf2ip, Tesk1, Tgfbr1, Tgfbr2, Thap11, Thra, Thtpa, Timp2, Tiparp, Tle5,
Tlr7, Tm2d2, Tmco4, Tmed3, Tmem121b, Tmem127, Tmem140, Tmem160, Tmem186, Tmem221, Tmem234, Tmem276, Tmem50a, Tmem59, Tmem67, Tmie, Tmub2, Tnfrsf13b, Tob1, Tonsl, Tor4a, Tpd52, Tpra1, Trabd, Traf3ip2,
Traf3ip3, Trafd1, Trappc9, Trat1, Trim21, Trim26, Trim39, Trim62, Trp53i13, Trpc4ap, Trpt1, Trpv2, Tsc22d1, Tsc22d3, Tsc22d4, Tshz1, Tspan2, Tspan32, Tspo, Ttbk2, Ttc28, Ttc38, Tut7, Txnip, Ubl5,
Ubn1, Ucp2, Ulk1, Unc119b, Unkl, Upk1b, Urod, Use1, Usf1, Usp19, Usp21, Usp28, Usp38, Usp49, Uvssa, Vamp8, Vav3, Vezf1, Vim, Vps26c, Vps4a, Vrk3, Vwa3b, Wasf2, Wbp1,
Wdr45, Wdr6, Wdr7, Wdtc1, Wls, Xpa, Xrcc1, Ypel1, Ypel2, Ypel3, Zbtb1, Zbtb42, Zbtb7b, Zc3hav1, Zfand1, Zfand3, Zfp12, Zfp14, Zfp212, Zfp217, Zfp260, Zfp263, Zfp277, Zfp319, Zfp346,
Zfp445, Zfp512, Zfp523, Zfp524, Zfp687, Zfp775, Zfpl1, Zfyve1, Zfyve28, Zkscan14, Zkscan17, ZNF221, ZNF358, ZNF362, ZNF606, ZNF646, ZNF688, ZNF782, Znfx1, Zscan2, Zscan21, Zscan29
